Organism: Homo sapiens
Source: Enrichr library RNAseq Automatic GEO Signatures Human
Set type: genes differentially expressed between conditions of a GEO RNA-seq study

Up-regulated or higher (250):
PRKG1, MTRNR2L13, RARB, POU4F1, FAT4, NBAS, USP37, RP11-212P7.1, ELAVL2, MAB21L2, JMY, AC007906.1, PCDHA10, PLEKHM3, WDR72, PCDHA8, TET1, PLD1, KLF9, ZNF677, ZMAT3, RGS7BP, PDZD8, SACS, COBL,
ATRNL1, CDK14, SATB2, DNAJC18, HMBOX1, USP3, OGN, KLHL24, PPM1L, PAQR9, PALMD, HEATR5B, KAT6A, TMOD2, TSPAN5, LPP, ANKHD1, TMTC4, FBXO25, CACUL1, ZNF704, LHFPL1, OPCML, TMX2P1, FHAD1,
GSTA4, DOCK4, HIPK1, ABCA1, GABRG2, WNK1, SERINC4, KMT2C, NAP1L6P, SMARCA2, NFIB, ACVR2B, CTD-3006G17.2, TMED8, DHX57, KDM7A, NEXMIF, SCN7A, GXYLT2, SACK1B, PXK, BTBD7, DGKH, BIRC6, PHACTR2,
ZNF132, BBX, GAN, HERC1, CXCR2, CBL, ABLIM1, COL14A1, MYLIP, DICER1, CDK19, PLCL2, PHC3, ZFPM2, ZFP3, SLITRK3, STOX2, GRIN2B, NBPF20, RP11-598P20.5, BMPR2, HELZ, SNX30, HBP1, KMT2A,
USF3, AFF2, CES1P1, FRG1CP, ZBTB8A, MACF1, AC006116.13, GAS1, RPL7P1, AGO1, LIFR, PEAK1, WDPCP, AGO4, TRIM37, FAM153A, BLOC1S5-TXNDC5, HMGA2, LDLRAD4, LPL, SLCO1A2, ANKRD20A4P, PCDHB18P, NSD1, LRBA,
RNF144A, XPR1, TULP4, LIN7A, CRIPTO, CDK6, EFNA5, HDAC9, KCNS2, NFIA, CD36, CYCSP45, SLC44A5, STON1, IPO5P1, PRKDC, MXI1, OSGEPL1, CAVIN4, KCNQ3, SP8, ST8SIA5, ZFHX4, INMT-MINDY4, GABRB3,
MAP3K5, PLA2G12A, ABL2, NR3C2, FCHSD2, ZFHX3, DNAH11, CDON, MGA, PCDHB3, VEGFC, ENTPD1, SIX4, MTSS1, AL513412.1, TNKS, ASXL2, NF1, TNRC6B, ASPN, RBM8B, FBXL20, CHST11, DDHD1, SNCAIP,
FOXN3, KLF12, FAT3, DPP10, DSEL, HIVEP1, OPRD1, TLR3, UBXN7, POU6F2, PTCHD1, ZBED6, MYO3A, KCNN3, SLC28A3, ZNF662, ARID2, ARHGEF26, GRIP1, KDM5A, ADAMTS3, NIN, CCDC6, PXYLP1, RP11-415I12.2,
CEP170P1, CHRNA3, LRRC8C, NXPH2, MARF1, SLC5A3, GPRIN3, FREM2, ZNF106, RNF8, PDZD2, FBXL7, PTPRG, STPG2, PLCB1, TCP11L2, SBF2, PHKA1, SKP2, KIAA1958, BCL11B, RFX7, RPS3AP6, COL6A6, QSER1,
AK4, CSRNP3, RC3H1, C12orf56, ZBTB44, TP53INP1, EPS8, AGO2, KLHL3, SP4, NCR3LG1, MTRNR2L2, FAM117B, ATF7IP, PRIMA1, DACH1, SLC5A7, PRDM6, MED13L, HECA, SESN3, MTRNR2L10, ZNF560, PCDHB6, NBEA

Down-regulated or lower (250):
LRRC75B, C4A, THOC6, ACAA1, RPS2P32, NT5C, HRAS, AC007325.4, NAGLU, FLII, MRGPRF, LMNA, ARHGAP4, CHTF18, RRP9, CAT, WASH3P, HAUS7, ULK3, RHOT2, ATAD3B, CCDC107, RHBDF1, U2AF2, H1-2,
DMPK, TMEM234, MYL5, TMEM259, PEDS1-UBE2V1, SRRT, ZGLP1, DNAJB2, SDF2L1, HSPB1P1, GMPPB, MUS81, ZNF513, NOL12, RBM42, ZNF71, PPP1R3F, CRYBB1, ABHD11, FAM193B, TOMM40, DPH7, PUF60, PRMT1, DPF1,
SLC38A10, TMEM115, CBARP, ERV3-1, DUS1L, LMF2, ZNF117, LIN7B, MAMDC4, DNLZ, RAB4B-EGLN2, CDK3, RASGRP2, SLC2A8, RP11-797H7.1, GGTLC5P, ARMC6, RPS26P31, APRT, CDC37, ITGB2, CCDC12, TRAPPC14, CH507-9B2.5, NOP2,
ZFP28, SDF4, DUSP5, LMAN2, RNF215, EME2, ASL, NPEPL1, FAM156B, STX4, SIRT7, MYO7B, TESK1, CAVIN3, TUBB2A, RPS4Y1, TXNRD2, GPSM1, AAMP, PGAM2, SLC25A22, G6PC3, ARRDC1, MAFK, TRMT2A,
VPS9D1, CCDC85B, CTB-50L17.10, LSS, MICALL2, GRN, HACL2, DUSP13B, GLYCTK, ITGA7, EIF1AY, ZGPAT, TEDC1, STING1, RP11-889L3.1, CAPN10, LPIN3, RANGAP1, SPHK1, CRTC2, ATP13A1, NCLN, PQBP1, FDX2, ABCA3,
ACTA1, CLASRP, ARID5A, GDF2, ENTPD6, NAGPA, IRX1, TMEM198, H4C14, PAXX, CD320, COMT, ARHGEF10L, CLPTM1, IZUMO4, SQSTM1, NOP16, GPKOW, RHPN1, CEP170B, NR2F6, AQP8, DUS3L, MMP15, ZNF680,
CRACR2B, GGT2P, SPTBN5, PLXNA3, SLC27A4, MCTS2, PPP1R12C, EDF1, LLNLR-285B5.1, ICAM5, HJV, RP1-130H16.18, RP11-73M18.2, ABRA, AC007325.2, SMTN, NEK8, PPP2R1A, FOLR1, TP53I3, FLNC, TLE6, CSK, KPTN, TRAF2,
ACSM5, COQ8B, MAP3K10, SLC52A2, TCOF1, TAPBPL, NECTIN2, AIFM2, NSUN5P2, DDRGK1, BCAM, ZNF335, CAPN15, PHC1P1, BORCS6, TNK2, BAIAP3, SYTL1, BORCS8, ATG101, CYTH2, KLC2, THOP1, UCKL1, RCE1,
CRELD2, BOP1, SEMA4D, CFAP119, RP11-536P16.5, MYBBP1A, KIF7, FUOM, EPHB3, CTSD, DAPK3, ACAP3, TOR2A, B4GALT7, PLD3, SLC16A5, SNPH, ATXN7L2, NUP210, ARVCF, MC1R, POLR3H, SART1, TMEM39B, COX8A,
DRC4, MYBPC2, HAGH, ZNF138, E4F1, ASB2, UBE2S, NICN1, CAPN1, RGS11, TRIM4, FAAH, SLC75A1, PDF, TBCB, LINC02693, UBXN11, FBXL6, IRX2-DT, RBM10, EGLN2, SEMA4F, QTRT1, LRPAP1, CCDC24

Set: Isogenic Ips Rbm20 Created GSE113947 2
Study: GSE113947
